Gene list: GPR133 knockdown 96h HA1E
Species: Homo sapiens
Database: Enrichr library L1000 Kinase and GPCR Perturbations
Set type: genes differentially expressed after knockdown, knockout, mutation or overexpression of the named gene
Resource: https://clue.io/

Up-regulated or higher (300):
A4GNT, ACVR1, ADARB2, ADGRV1, ADTRP, AGGF1, AKAP17A, AKIRIN2-AS1, AP4M1, APOL2, ARL15, B2M, B3GALT5, BAIAP2, BAIAP2L2, BARD1, BLM, BMP15, BRS3, BTAF1, BTC, BZW1, CA5B, CADPS, CARTPT,
CASP9, CAV3, CBX3, CCPG1, CCT6B, CD163, CD5, CDC7, CEACAM3, CEND1, CENPC, CHAD, CHML, CHRNE, CLCN4, CLOCK, CLSTN2, CNOT4, CNTRL, COL4A3, COPS7A, CPT2, CRLF2, CST2, CXCR3,
CYP2B6, DCAF16, DHX32, DHX34, DKK2, DLGAP2, DNAJC6, DOK2, DRICH1, DTNB, DUX4L8, EBF2, EDA, EDA2R, EDIL3, EIF4A2, ELL2, ENDOG, ENPP1, ENPP4, ENTREP2, EXO5, EXTL1, FAM169A, FAM215A,
FAM50B, FANCL, FARS2, FCGR1A, FEM1B, FGF20, FMR1, FSHR, FUT2, FUZ, GAD2, GADD45A, GARRE1, GART, GFM1, GIPR, GLA, GOLGA8A, GP6, GPR135, GPX5, H2AC4, H2AP, H2BC15, H2BC3,
H4C1, H4C7, HADHB, HBEGF, HCAR3, HCG4B, HGF, HLA-DRB4, HOOK2, HOXB5, IFNA1, IFNA14, IFNA21, IFNA6, IKBKE, IL12A, IL21, IL3, ING4, INSIG1, INSL3, IQCB1, KCNIP2, KCNK5, KCNMB2,
KCNV1, KHDC4, KHNYN, KIAA1654, KLF17P1, KLHL18, KLHL24, KLHL35, KRI1, KRT33B, KRTAP1-1, LARP6, LCOR, LGALS13, LIFR, LOC100130354, LOC100131825, LOC257152, LOC440792, LPL, LRIF1, LRRC2, MAG, MAGOH, MAP3K20,
MATR3, MBP, MC5R, MCCC1, MCL1, MED12, MED7, MEGF6, MGAM, MGC2889, MPP2, MRE11, MS4A4A, MTA1, MTMR10, MUC1, N4BP2L2-IT2, NAT8B, NDUFAF7, NDUFV2, NECAP1, NEUROD4, NFIC, NIPBL, NOL10,
NPAP1, NPR3, NR4A1, NUP88, OAS1, ODAD2, OLIG2, OPN1SW, OR12D3, OR1E1, OR1G1, OR2F2, OR2J2, ORC3, PAK1, PARP11, PCBP2, PCDH11X, PCDH11Y, PCDHA3, PCDHGA9, PDPR, PEF1, PEG3, PEX12,
PIK3C3, PLAC8, PLSCR1, PMS2P3, PNISR, POLG, POM121L2, PPBPP2, PPFIBP2, PRKCE, PRPF31, PRPS1L1, PSMB8, PSME3, PTPN1, QTGAL, QTMAN, RAB3GAP1, RASAL2, RBMY2FP, REPS1, REX1BD, RGS12, RHOH, RIBC2,
RIMS2, RMC1, RNASEL, RNF17, RORB, RPS2P45, RPUSD2, RSL24D1, RSRC2, SAR1B, SECISBP2, SEPHS1, SERPINB8, SHH, SIGLEC8, SLC12A3, SLC22A17, SLC24A2, SLC25A30, SLC26A1, SLC27A2, SLC35E1, SMAD5-AS1, SMG7-AS1, SMIM14,
SMIM2, SMOX, SMR3A, SNF8, SOX18, SP100, SP140, SPAG11A, SPG11, SPINT1, SPINT3, STAT1, STAT5A, SYNJ2, THTPA, TJP2, TK2, TMEM165, TMPRSS11D, TP53BP1, TPX2, TRAP1, TSGA10, TTBK2, TTC12,
TUBA3C, TUSC3, UBE2D3, UIMC1, URB1, USP29, USP53, VAV3, VPS9D1, YBX1, YY2, ZBTB14, ZC3H7B, ZCCHC4, ZMYM1, ZNF14, ZNF205-AS1, ZNF287, ZNF345, ZNF430, ZNF471, ZNF480, ZNF556, ZNF816, ZXDB

Down-regulated or lower (300):
GNGT1, SSR2, RAX, ST20, SSR1, CCDC70, MPP1, TEX13B, SKP2, CGGBP1, PAPOLB, CSTPP1, LSS, DUSP26, SIRT4, RXFP3, JAK3, LRCH3, IGLV6-57, ACAD10, MSH4, FRS3, COQ8B, NPY2R, LOC100131298,
APOC4, EYA3, CCSER2, MISP, H3C7, C10orf88, MCAM, MED21, HIF1AN, ERC1, KRT8P12, DRD3, MNX1, LRTM1, PSMB2, PBOV1, HGD, FEZ2, GGTLC2, DCAKD, PNPLA2, KRT19P2, ARHGEF10, NOX5, PPARD,
RAB2A, LGI2, TEDAR, MEG3, BACE1, CD72, NPHP1, CYB5R2, PIK3C2G, TUBA1A, RGS17, EPOR, DLL3, TNP1, TCF3, CLSTN3, MXD4, GPR4, F10, CACNG1, CFAP68, IFNA8, NAA80, RHBDD3, LBX1,
HNF1B, ZNF609, MUSK, ARHGAP1, TANC2, PRKAR1B, UBAP1, OR2F1, TSR1, RRS1, COQ7, NPAS1, MEX3D, TAOK2, TYW2, IGFALS, SHANK1, RTN4, KCNH1, GRHPR, AGFG2, HCFC1R1, KAT8, PPY2P, TOM1L1,
CHUK, LARGE1, RPGRIP1, FKBP15, MAPK8, CAMK4, DLG4, HMGA1, INSRR, FBXO24, LOC284244, SRP14, CACNA2D1, DNM1, PADI1, EXOSC10, SSX5, GNAT1, C13ORF41, CEP70, CASKIN2, CRTAM, ANPEP, DPYSL4, WNT1,
EMP2, MRC2, DAG1, VPS26C, TECTA, TSSC4, OR12D2, CEMIP2, YBX3, CDK8, DRG2, TIGD6, FBXL8, NPAS3, CACNG2, CELF1, ZBP1, PAFAH1B2, INSL6, NCKAP1, RNF123, ATXN3L, FN3K, PSORS1C1, ADAM10,
PEX14, KCNQ1DN, GDNF, LORICRIN, TSKS, GPATCH4, CRY2, PLAA, MT1X, FOXE3, R3HDM1, CYP51A1, PHAF1, HCRT, TES, RECK, KDM4C, CHRNB3, IL36RN, GRIN2D, SCIN, POU6F1, IGHV5-78, TRBV10-2, PRDM16,
HIF3A, CLCN1, PIN1P1, RAB6A, PDE11A, ASCL1, MFAP5, EXT1, TRBC2, IQSEC1, FGF3, NAT1, GHRHR, SLC25A42, JCHAIN, TAGLN3, MS4A2, IPO8, MTMR7, H2AC6, CNGB1, MCM10, RNPEPL1, CD96, HMGB1,
VIL1, ATXN7L1, PFN1, GRK1, AOC2, NKX6-1, BRD2, CENPO, IKZF4, SCNN1D, HYAL4, DCX, TAS2R10, PYGM, PDE6D, DPF2, RPL36A, LOC1720, APOBEC2, GNG12, ATP6V0A1, HIP1, NFKBIB, ABCB8, ZBTB6,
HR44, GPATCH1, RNF2, ASMT, WNT8B, CEP112, RFPL1, PRM1, AOC4P, QSER1, PLEKHH3, KPNA2, UBE2C, SLC66A1, RUNX2, EVPL, CAPN5, TYMS, PODXL2, CNGB3, ADAM18, P2RX2, RAB1B, LOC729799, JPH2,
PDXK, BCL7A, HMG20A, OMP, SLC7A5, CMA1, VWA8, PPP2R5B, MDC1, ELOA2, MYO1B, ANAPC5, LRP1, GABRA6, QPCTL, WDR59, NHEJ1, MTMR8, CHRNA3, ZNF771, CHRNA4, FNDC8, YARS2, FAIM2, C14ORF56,
MTHFSD, ITGA8, SMAD9, LPCAT4, LIM2, ZNRD2, CALY, CDC25C, LOC100128640, NMUR1, SURF2, CUX2, CAPN10, ELOVL1, HTR1D, EFCAB6, LCAT, AZGP1P1, PKD2L2, ELOVL2, E2F5, VAC14, UBXN1, CAAP1, MFAP3
